Organism: Homo sapiens
Source: Enrichr library LINCS L1000 Chem Pert
Set type: genes differentially expressed after treatment with a drug or compound
Resource: https://clue.io/

Up-regulated or higher (16):
SRCAP, ME2, PROS1, PIN1P1, OLFML2B, CILP, BBIP1, GPR161, KCTD14, CCND1, PARM1, BEX4, LSM14A, CORO1A, CTBP2, HSPG2

Down-regulated or lower (13):
GATA3, CALM1, CD7, DNAL4, AIPL1, ATP5F1D, AGRN, REEP5, CCL5, ANXA2P2, CACNA1I, ELAVL1, CDKN2D

Gene list: CPC011 VCAP 24H-rolipram-10.0
